Organism: Homo sapiens
Source: Harmonizome dataset NIBR DRUG-seq U2OS MoA Box Gene Expression Profiles
Set type: drug perturbation
Association: gene-drug perturbation associations by differential expression of gene following drug perturbation
Measurement: gene expression by RNA-seq

Increased expression (10):
PHPT1 RPLP2 GAPDH RPL38 NDUFA11 APRT RPS29 ZNF593 RPL31 NME1-NME2

Decreased expression (2):
- TTLL10 (tubulin tyrosine ligase like 10)
- CHURC1-FNTB (CHURC1-FNTB readthrough)

Set: BD-32-GI59_0.1uM
Dose=0.1uM, 2-[1-[3,5-Di(propan-2-yloxy)phenyl]-3-ethyl-7-methoxyisoquinolin-6-yl]oxyethanol, Phosphodiesterase IV Inhibitors targeting PDE4A, PDE4B, PDE4D (Novartis, 9954871)
Link: https://pubchem.ncbi.nlm.nih.gov/compound/9954871
